Organism: Homo sapiens
Source: Harmonizome dataset LINCS L1000 CMAP Signatures of Differentially Expressed Genes for Small Molecules
Set type: small molecule perturbation
Association: gene-small molecule associations by differential expression of gene following small molecule perturbation
Measurement: gene expression by L1000 assay

Increased expression (59):
- HBP1 (HMG-box transcription factor 1)
- 1060P11.3
- TMEM158 (transmembrane protein 158)
- SCGB1A1 (secretoglobin family 1A member 1)
- NAMPT (nicotinamide phosphoribosyltransferase)
- VEGFA (vascular endothelial growth factor A)
- SQSTM1 (sequestosome 1)
- GZMA (granzyme A)
- TNFSF10 (TNF superfamily member 10)
- CA12 (carbonic anhydrase 12)
- TNFAIP2 (TNF alpha induced protein 2)
- INSIG1 (insulin induced gene 1)
- IMPA2 (inositol monophosphatase 2)
- DUSP4 (dual specificity phosphatase 4)
- EZR (ezrin)
- ANKRD10 (ankyrin repeat domain 10)
- CDK19 (cyclin dependent kinase 19)
- HMGCS1 (3-hydroxy-3-methylglutaryl-CoA synthase 1)
- LGALS8 (galectin 8)
- NPC1 (NPC intracellular cholesterol transporter 1)
- IGKC (immunoglobulin kappa constant)
- CDK14 (cyclin dependent kinase 14)
- MLPH (melanophilin)
- ENO2 (enolase 2)
- ME1 (malic enzyme 1)
- BNIP3L (BCL2 interacting protein 3 like)
- PLAAT4 (phospholipase A and acyltransferase 4)
- HES1 (hes family bHLH transcription factor 1)
- HMOX1 (heme oxygenase 1)
- PBXIP1 (PBX homeobox interacting protein 1)
- NKG7 (natural killer cell granule protein 7)
- SLPI (secretory leukocyte peptidase inhibitor)
- IFITM1 (interferon induced transmembrane protein 1)
- BNIP3 (BCL2 interacting protein 3)
- ALOX5 (arachidonate 5-lipoxygenase)
- DDIT4 (DNA damage inducible transcript 4)
- STX1A (syntaxin 1A)
- CD55 (CD55 molecule (Cromer blood group))
- ADM (adrenomedullin)
- GDF15 (growth differentiation factor 15)
- ITGA3 (integrin subunit alpha 3)
- HILPDA (hypoxia inducible lipid droplet associated)
- CAPG (capping actin protein, gelsolin like)
- CDKN1C (cyclin dependent kinase inhibitor 1C)
- KLRK1 (killer cell lectin like receptor K1)
- ZNF277 (zinc finger protein 277)
- IGKV4-1 (immunoglobulin kappa variable 4-1)
- TRDV3 (T cell receptor delta variable 3)
- TRD (T cell receptor delta locus)
- TXNIP (thioredoxin interacting protein)
- IGHM (immunoglobulin heavy constant mu)
- CLDN3 (claudin 3)
- TGM2 (transglutaminase 2)
- VLDLR (very low density lipoprotein receptor)
- DUSP5 (dual specificity phosphatase 5)
- GNLY (granulysin)
- GLRX (glutaredoxin)
- ELF3 (E74 like ETS transcription factor 3)
- POR (cytochrome p450 oxidoreductase)

Decreased expression (33):
ABAT ACACB ACTA2 ADD3 AIMP2 AMFR AOPEP AREG CCND2 CDC25A COL1A1 CPE CTNNAL1 CXCL14 CYTL1 DDX21 DDX42 ECM1 EGF FKBP5 GLIPR1 GREM1 HACD2 HNRNPD HOXC6
MOK NOLC1 PSPH RRS1 SFPQ THBS1 TIMP3 WWP1

Gene set: BRD-K90999434_-666_HA1E_6.0_h_10.0_um
